# CPC014 HT29 6H-BRD-K19540840-10.0

Organism: Homo sapiens
Source: Enrichr library LINCS L1000 Chem Pert
Set type: genes differentially expressed after treatment with a drug or compound
Resource: https://clue.io/

Up-regulated or higher (35):
ABL1 ADAP1 ALDH3B1 ALDH9A1 ALDOA ANKRD12 BATF BRAP CAPN9 CASQ2 CBFA2T2 CCHCR1 CFAP45 CLEC1B CLN3 COPZ2 CTRB2 DLGAP4 DSG2 DSP EBP ELK4 EP300 HLTF HNF4A
IFT81 ITPKA ITSN1 KLHL27 NAXD NOTCH1 NUDT7 RAB5A TBC1D1 TRIM13

Down-regulated or lower (36):
ASMT, FAM149B1, CDK6, AURKA, BZW1, ADD3, TNIP1, HEMK1, ZRSR2, NOS3, AP3S2, CACNA1I, DHRS2, ZP2, SH3BP5, CD7, HDAC6, COBLL1, URI1, ANXA11, NCK2, NPM1, ATP2C1, RGS10, SMNDC1,
ZNF862, QTMAN, DRAM1, ZSWIM1, BCL7A, LPGAT1, RAB11FIP2, ZBTB3, DDIT4, NIPSNAP1, YJU2
